Set: BRD-A25687296_EMETINE_HA1E_6.0_h_10.0_um
Species: Homo sapiens
Database: Harmonizome dataset LINCS L1000 CMAP Signatures of Differentially Expressed Genes for Small Molecules
Set type: small molecule perturbation
Association: gene-small molecule associations by differential expression of gene following small molecule perturbation
Measurement: gene expression by L1000 assay

Increased expression (175):
1060P11.3, ADM, AKAP8L, AMOTL2, APOLD1, AQP1, ARHGAP29, ATAD2, ATF3, BAMBI, BBOX1, BIRC2, BIRC3, BLM, BRD8, CADM1, CCNL1, CCP110, CDC25A, CDC45, CDC7, CDKN1A, CDKN2AIP, CENPU, CEP57,
CHEK1, CHIC2, CLK4, CNOT4, COL11A1, CSGALNACT1, CXCL8, CYP1A1, DDB2, DDIT3, DDX10, DDX3Y, DEPP1, DMTF1, DNMBP, DTL, DUSP1, DUSP10, DUSP6, E2F2, EDN1, EFNA1, EGF, EGR1, EGR2,
EIF2B2, ERAP2, ERBB4, EXOSC8, EZH2, F2RL1, FNBP4, FOS, FOSB, FOSL1, FOXO1, FXYD2, GADD45B, GATA3, GATA6, GBP1, GBP2, GDF15, GEM, GNAS, GSTM3, GTF2H1, H1-0, H1-10, H1-2,
H2BC8, H3-3B, HERC5, HES1, ICAM1, ICAM2, IER2, IER5, IGF2BP3, ING3, INTS6, IRS2, JUN, JUNB, KCNJ16, KDM5A, KDM5D, KHDRBS1, KLF6, KLF9, KMO, KYNU, LIMCH1, LIPG, LMO3,
LYST, MAFF, MET, MSH6, MTF2, N4BP2L2, NAA16, NFKBIA, NFKBIE, NR4A3, NTRK2, OASL, PALLD, PAX8, PDLIM5, PER1, PILRB, PLAAT3, PMAIP1, POLE2, PPFIBP2, PPM1D, PPP1R15A, PSMC3IP, PSPC1,
PTBP2, RAE1, RAMP1, RELB, RFC2, RGS5, RIOK3, RND1, RPS4Y1, RSRC2, SAV1, SCYL3, SDC4, SERPINB2, SIK3, SLCO4A1, SMAD3, SNAPC1, SPINK1, SRRM2, SRSF11, SRSF7, STARD13, STAT1, STX1A,
SULF1, TAF1D, TDRD7, TEX10, TFAP2B, THUMPD2, TIPARP, TIPIN, TKTL1, TM4SF1, TNFAIP3, TNIK, TNPO1, TRAF1, TRMT13, TUFT1, U2SURP, UBR4, UPF3B, USP18, WEE1, YTHDC1, ZCCHC8, ZNF410, ZNF451

Decreased expression (169):
ARPC1B TUBB PDLIM2 SCGB2A1 LPCAT4 LYZ TWF1 COL3A1 URI1 SST AHNAK DBN1 TMED2 MICAL2 ENO2 PAM CLDN7 CEMIP2 ATP2A2 FABP5 TUSC3 STARD7 EYA2 RALGDS INSIG1
RNASE4 SEL1L3 CD164 GSTA1 ADGRA3 SEMA4C TIMP3 POU2AF1 JCHAIN DPYSL2 SCD GLIPR1 TLCD3A TAX1BP3 GNA11 HSP90AB1 GDI2 PGRMC1 IGLL3P HSPA1A NME4 MLLT11 LTBP1 BLTP2 TCF4
HMGB3 SPON2 METTL9 UCHL1 HPGD CDK19 ITGA4 HOXA10 SPCS3 ADAM9 MMP10 TSPAN13 EMP2 DNASE1L1 TMEM14A SLC39A6 USP7 IFITM1 MME FASN PLSCR3 HSPA6 HERPUD1 RNASE1 C6orf62
OLFML3 TSPYL1 HSP90B1 RPS11 SELENBP1 ADIRF ABHD2 MAT2A TNS1 PDZD8 TBC1D16 SLC1A5 ATP1B3 RAB31 RARRES1 CLCA4 SPTSSA HEBP2 SERPINB3 EFCAB14 XBP1 DKK1 SELENOP GNPTAB SLC16A3
SDC2 HSPD1 RNASET2 SNN PRDX4 LBH SEPTIN11 NEFH HNRNPA0 COL1A2 FAM3C NETO2 DYNLL1 MAGED1 TMED10 CANT1 CDK2AP1 PLTP CSTB ALDH1A1 OAT CLIC1 XIST CKAP4 MPZL1
PI3 C1GALT1C1 IGL SMAGP HSPE1 SDC1 TMEM109 HSPA8 IGFBP6 GREM1 TPST2 SMYD2 DTX4 FKBP9 IDI1 DNAJB1 SFN BNIP3L CA12 IDH1 MSMO1 CD14 CBS MTHFD2 PTPRN2
ARHGEF40 AMD1 WSB2 LIPA LAPTM4B MKNK2 ID1 FCGBP CYP4B1 CRABP2 PGK1 PDIA6 TUBB3 SEMA3F CBR3 NR2F6 MYCBP CD46 TBCB
